# CPC014 ASC 24H-BRD-K52911425-10.0

Organism: Homo sapiens
Source: Enrichr library LINCS L1000 Chem Pert
Set type: genes differentially expressed after treatment with a drug or compound
Resource: https://clue.io/

Up-regulated or higher (54):
IL17RC, ALPG, DTL, KCNAB1, ARL2BP, LLPH, NPR2, MPP3, TP53, NTRK2, INHBE, AHNAK, F3, ICAM3, COPS8, HNRNPM, CCDC91, PPM1B, IL12A, ARHGAP19, GM2A, APRT, ANK2, KCNF1, TM9SF1,
IL17RB, CCNA2, PTGES, TACC2, LOC145678, ATP6V0E1, GJD2, SPACA9, PRRC2C, PPP1CA, DNAJB2, CAPN10, CAPN1, ADCY3, COX7B, GAD2, NPHP4, LOC100134713, SIGLEC8, SMC1A, NRSN2, COX7A2, ARID1A, YIPF1, PKP3,
IFNGR1, GNAI2, AGTPBP1, SYNRG

Down-regulated or lower (76):
- ABCG1 (ATP binding cassette subfamily G member 1)
- ADH5 (alcohol dehydrogenase 5 (class III), chi polypeptide)
- ADRB2 (adrenoceptor beta 2)
- AIMP2 (aminoacyl tRNA synthetase complex interacting multifunctional protein 2)
- ANK3 (ankyrin 3)
- APC2 (APC regulator of Wnt signaling pathway 2)
- APMAP (adipocyte plasma membrane associated protein)
- ASF1A (anti-silencing function 1A histone chaperone)
- ASRGL1 (asparaginase and isoaspartyl peptidase 1)
- BAD (BCL2 associated agonist of cell death)
- C19orf53 (chromosome 19 open reading frame 53)
- CABIN1 (calcineurin binding protein 1)
- CALML4 (calmodulin like 4)
- CALR (calreticulin)
- CAP2 (cyclase associated actin cytoskeleton regulatory protein 2)
- CASP2 (caspase 2)
- CCND2 (cyclin D2)
- CDC14B (cell division cycle 14B)
- CDC20 (cell division cycle 20)
- CDK17 (cyclin dependent kinase 17)
- CEP97 (centrosomal protein 97)
- CHN2 (chimerin 2)
- CPE (carboxypeptidase E)
- CPNE6 (copine 6)
- CROCC (ciliary rootlet coiled-coil, rootletin)
- DFFB (DNA fragmentation factor subunit beta)
- DKC1 (dyskerin pseudouridine synthase 1)
- EDDM3B (epididymal protein 3B)
- EGFL6 (EGF like domain multiple 6)
- EID1 (EP300 interacting inhibitor of differentiation 1)
- EML3 (EMAP like 3)
- ENPP1 (ectonucleotide pyrophosphatase/phosphodiesterase 1)
- EPN2 (epsin 2)
- EPS8L2 (EPS8 signaling adaptor L2)
- ERAL1 (Era like 12S mitochondrial rRNA chaperone 1)
- ESRRA (estrogen related receptor alpha)
- EXOC2 (exocyst complex component 2)
- FDFT1 (farnesyl-diphosphate farnesyltransferase 1)
- FLJ42627 (uncharacterized LOC645644)
- GABRR2 (gamma-aminobutyric acid type A receptor subunit rho2)
- GADD45B (growth arrest and DNA damage inducible beta)
- GHR (growth hormone receptor)
- GPATCH4 (G-patch domain containing 4 (gene/pseudogene))
- GRN (granulin precursor)
- HINT1 (histidine triad nucleotide binding protein 1)
- HLA-DRA (major histocompatibility complex, class II, DR alpha)
- IARS2 (isoleucyl-tRNA synthetase 2, mitochondrial)
- IFNA2 (interferon alpha 2)
- JUN (Jun proto-oncogene, AP-1 transcription factor subunit)
- LAGE3 (L antigen family member 3)
- MNAT1 (MNAT1 component of CDK activating kinase)
- MYL9 (myosin light chain 9)
- NIBAN1 (niban apoptosis regulator 1)
- NTRK2 (neurotrophic receptor tyrosine kinase 2)
- RBM15B (RNA binding motif protein 15B)
- RFX5 (regulatory factor X5)
- RNMT (RNA guanine-7 methyltransferase)
- RPS6KA1 (ribosomal protein S6 kinase A1)
- RRP8 (ribosomal RNA processing 8)
- RSU1 (Ras suppressor protein 1)
- SATB1 (SATB homeobox 1)
- SH3BP5 (SH3 domain binding protein 5)
- SHC1 (SHC adaptor protein 1)
- SLC2A6 (solute carrier family 2 member 6)
- SLC5A6 (solute carrier family 5 member 6)
- SPP1 (secreted phosphoprotein 1)
- SRC (SRC proto-oncogene, non-receptor tyrosine kinase)
- STAT5B (signal transducer and activator of transcription 5B)
- STIMATE (STIM activating enhancer)
- STXBP2 (syntaxin binding protein 2)
- TIMM17B (translocase of inner mitochondrial membrane 17B)
- TMEM109 (transmembrane protein 109)
- TMEM230 (transmembrane protein 230)
- UBE3B (ubiquitin protein ligase E3B)
- ZMYM2 (zinc finger MYM-type containing 2)
- ZNF443 (zinc finger protein 443)
